Gene set: SR-95639A-4977
Species: Homo sapiens
Database: Harmonizome dataset CMAP Signatures of Differentially Expressed Genes for Small Molecules
Set type: small molecule perturbation
Association: gene-small molecule associations by differential expression of gene following small molecule perturbation
Measurement: gene expression by microarray

Increased expression (100):
- SECTM1 (secreted and transmembrane 1)
- PLEKHM2 (pleckstrin homology and RUN domain containing M2)
- GSTT4 (glutathione S-transferase theta 4)
- AP2B1 (adaptor related protein complex 2 subunit beta 1)
- ULBP1 (UL16 binding protein 1)
- ZFAND5 (zinc finger AN1-type containing 5)
- ADRA1A (adrenoceptor alpha 1A)
- CD52 (CD52 molecule)
- RIMS2 (regulating synaptic membrane exocytosis 2)
- SIDT2 (SID1 transmembrane family member 2)
- ZNF783 (zinc finger protein 783)
- MLLT10 (MLLT10 histone lysine methyltransferase DOT1L cofactor)
- CASKIN2 (CASK interacting protein 2)
- PIP5K1A (phosphatidylinositol-4-phosphate 5-kinase type 1 alpha)
- BBC3 (BCL2 binding component 3)
- ARVCF (ARVCF delta catenin family member)
- AHI1 (Abelson helper integration site 1)
- RSU1 (Ras suppressor protein 1)
- WHRN (whirlin)
- USP19 (ubiquitin specific peptidase 19)
- RTEL1 (regulator of telomere elongation helicase 1)
- PPIL2 (peptidylprolyl isomerase like 2)
- DPY19L1P1 (DPY19L1 pseudogene 1)
- COA1 (cytochrome c oxidase assembly factor 1)
- TNFAIP1 (TNF alpha induced protein 1)
- NID1 (nidogen 1)
- FZR1 (fizzy and cell division cycle 20 related 1)
- LIF (LIF interleukin 6 family cytokine)
- CD82 (CD82 molecule)
- EPHB6 (EPH receptor B6)
- SAYSD1 (SAYSVFN motif domain containing 1)
- NFIB (nuclear factor I B)
- STEAP4 (STEAP4 metalloreductase)
- HIPK2 (homeodomain interacting protein kinase 2)
- AK2 (adenylate kinase 2)
- UBQLN4 (ubiquilin 4)
- MIA3 (MIA SH3 domain ER export factor 3)
- ARHGEF17 (Rho guanine nucleotide exchange factor 17)
- RPLP2 (ribosomal protein lateral stalk subunit P2)
- APC (APC regulator of Wnt signaling pathway)
- DAPK3 (death associated protein kinase 3)
- ARHGDIB (Rho GDP dissociation inhibitor beta)
- MOBP (myelin associated oligodendrocyte basic protein)
- RETREG1 (reticulophagy regulator 1)
- TRIM29 (tripartite motif containing 29)
- DVL3 (dishevelled segment polarity protein 3)
- FKSG49 (hepatocellular carcinoma-associated antigen HCA25b)
- DNAL4 (dynein axonemal light chain 4)
- NLE1 (notchless homolog 1)
- TPMT (thiopurine S-methyltransferase)
- LEPR (leptin receptor)
- KANSL1L (KAT8 regulatory NSL complex subunit 1 like)
- THOC5 (THO complex subunit 5)
- SUPT6H (SPT6 homolog, histone chaperone and transcription elongation factor)
- SMG7 (SMG7 nonsense mediated mRNA decay factor)
- ZXDB (zinc finger X-linked duplicated B)
- RARG (retinoic acid receptor gamma)
- HOMER3 (homer scaffold protein 3)
- ZNF493 (zinc finger protein 493)
- ATP2A3 (ATPase sarcoplasmic/endoplasmic reticulum Ca2+ transporting 3)
- EDAR (ectodysplasin A receptor)
- IKZF1 (IKAROS family zinc finger 1)
- MAP2K5 (mitogen-activated protein kinase kinase 5)
- PAK4 (p21 (RAC1) activated kinase 4)
- COL5A2 (collagen type V alpha 2 chain)
- NME5 (NME/NM23 family member 5)
- PCOTH (prostate and testis expressed opposite C1QTNF9B and MIPEP)
- AK1 (adenylate kinase 1)
- GAMT (guanidinoacetate N-methyltransferase)
- APBA2 (amyloid beta precursor protein binding family A member 2)
- LRRC37A3 (leucine rich repeat containing 37 member A3)
- MTCP1 (mature T cell proliferation 1)
- AGFG2 (ArfGAP with FG repeats 2)
- APOBEC3C (apolipoprotein B mRNA editing enzyme catalytic subunit 3C)
- PCNX1 (pecanex 1)
- RUNX1 (RUNX family transcription factor 1)
- CAMK1 (calcium/calmodulin dependent protein kinase I)
- MAP1S (microtubule associated protein 1S)
- ELK1 (ETS transcription factor ELK1)
- MTHFR (methylenetetrahydrofolate reductase)
- NR4A1 (nuclear receptor subfamily 4 group A member 1)
- BMP4 (bone morphogenetic protein 4)
- CABIN1 (calcineurin binding protein 1)
- NOP16 (NOP16 nucleolar protein)
- ENO3 (enolase 3)
- LOC440895 (two pore channel 3 pseudogene)
- LTBP4 (latent transforming growth factor beta binding protein 4)
- DMTN (dematin actin binding protein)
- SZT2 (SZT2 subunit of KICSTOR complex)
- HIRA (histone cell cycle regulator)
- MC5R (melanocortin 5 receptor)
- CD74 (CD74 molecule)
- RIMS3 (regulating synaptic membrane exocytosis 3)
- PIK3IP1 (phosphoinositide-3-kinase interacting protein 1)
- ZFP36L1 (ZFP36 like 1 zinc finger CCCH-type)
- FSCN1 (fascin actin-bundling protein 1)
- PTGIS (prostaglandin I2 synthase)
- FLJ11292
- DOCK6 (dedicator of cytokinesis 6)
- KMT2A (lysine methyltransferase 2A)

Decreased expression (99):
- TMEM45A (transmembrane protein 45A)
- KLHL28 (kelch like family member 28)
- FRMD1 (FERM domain containing 1)
- ZDHHC14 (zDHHC palmitoyltransferase 14)
- CCT6B (chaperonin containing TCP1 subunit 6B)
- SLC12A8 (solute carrier family 12 member 8)
- MRNIP (MRN complex interacting protein)
- TOM1 (target of myb1 membrane trafficking protein)
- HOXC10 (homeobox C10)
- UCN (urocortin)
- ABHD17B (abhydrolase domain containing 17B, depalmitoylase)
- HOOK1 (hook microtubule tethering protein 1)
- CHRM3 (cholinergic receptor muscarinic 3)
- DGKE (diacylglycerol kinase epsilon)
- PCSK7 (proprotein convertase subtilisin/kexin type 7)
- CD34 (CD34 molecule)
- ZNF862 (zinc finger protein 862)
- LOC729164
- PTPN14 (protein tyrosine phosphatase non-receptor type 14)
- FUT1 (fucosyltransferase 1 (H blood group))
- ZNF250 (zinc finger protein 250)
- SIRT2 (sirtuin 2)
- GNAT2 (G protein subunit alpha transducin 2)
- TAB1 (TGF-beta activated kinase 1 (MAP3K7) binding protein 1)
- CDK20 (cyclin dependent kinase 20)
- TRIM21 (tripartite motif containing 21)
- TMEM242 (transmembrane protein 242)
- CLDN1 (claudin 1)
- PDE12 (phosphodiesterase 12)
- TAF15 (TATA-box binding protein associated factor 15)
- SLC47A1 (solute carrier family 47 member 1)
- FILIP1L (filamin A interacting protein 1 like)
- RASSF1 (Ras association domain family member 1)
- NIPSNAP3B (nipsnap homolog 3B)
- ZNF571 (zinc finger protein 571)
- NDE1 (nudE neurodevelopment protein 1)
- ZNF750 (zinc finger protein 750)
- TUBA3C (tubulin alpha 3c)
- OR7E156P (olfactory receptor family 7 subfamily E member 156 pseudogene)
- IFI27 (interferon alpha inducible protein 27)
- ZIC3 (Zic family zinc finger 3)
- NOCT (nocturnin)
- VAX2 (ventral anterior homeobox 2)
- ROBO3 (roundabout guidance receptor 3)
- HOXC5 (homeobox C5)
- SPSB1 (splA/ryanodine receptor domain and SOCS box containing 1)
- CASZ1 (castor zinc finger 1)
- NT5E (5'-nucleotidase ecto)
- ZNF205 (zinc finger protein 205)
- DGKD (diacylglycerol kinase delta)
- RCBTB2 (RCC1 and BTB domain containing protein 2)
- SREK1IP1 (SREK1 interacting protein 1)
- KIZ (kizuna centrosomal protein)
- RAB3D (RAB3D, member RAS oncogene family)
- POM121 (POM121 transmembrane nucleoporin)
- RRAGB (Ras related GTP binding B)
- AMT (aminomethyltransferase)
- HEMK2 (HemK methyltransferase 2, ETF1 glutamine and histone H4 lysine)
- DVL1 (dishevelled segment polarity protein 1)
- C14orf93 (chromosome 14 open reading frame 93)
- FGD1 (FYVE, RhoGEF and PH domain containing 1)
- SLC9A8 (solute carrier family 9 member A8)
- COCH (cochlin)
- GABRA2 (gamma-aminobutyric acid type A receptor subunit alpha2)
- SCGB2A2 (secretoglobin family 2A member 2)
- USP27X (ubiquitin specific peptidase 27 X-linked)
- CRIP1 (cysteine rich protein 1)
- MRPL41 (mitochondrial ribosomal protein L41)
- ISG15 (ISG15 ubiquitin like modifier)
- ETNK2 (ethanolamine kinase 2)
- ONECUT2 (one cut homeobox 2)
- MAP3K2 (mitogen-activated protein kinase kinase kinase 2)
- CST6 (cystatin E/M)
- PDE6B (phosphodiesterase 6B)
- H1-3 (H1.3 linker histone, cluster member)
- SP140L (SP140 like nuclear body protein)
- DYRK3 (dual specificity tyrosine phosphorylation regulated kinase 3)
- WFDC2 (WAP four-disulfide core domain 2)
- SLC41A3 (solute carrier family 41 member 3)
- CHST8 (carbohydrate sulfotransferase 8)
- BIRC3 (baculoviral IAP repeat containing 3)
- ZNF606 (zinc finger protein 606)
- PDK2 (pyruvate dehydrogenase kinase 2)
- TRAIP (TRAF interacting protein)
- PIBF1 (progesterone immunomodulatory binding factor 1)
- HIVEP3 (HIVEP zinc finger 3)
- KLHL12 (kelch like family member 12)
- OR12D2 (olfactory receptor family 12 subfamily D member 2)
- DRD1 (dopamine receptor D1)
- RPL23AP32 (ribosomal protein L23a pseudogene 32)
- RLN1 (relaxin 1)
- TBC1D17 (TBC1 domain family member 17)
- MAP3K1 (mitogen-activated protein kinase kinase kinase 1)
- RUNDC3B (RUN domain containing 3B)
- RGS20 (regulator of G protein signaling 20)
- CGA (glycoprotein hormones, alpha polypeptide)
- JUNB (JunB proto-oncogene, AP-1 transcription factor subunit)
- OSMR (oncostatin M receptor)
- ZNF668 (zinc finger protein 668)
